Organism: Homo sapiens
Source: Harmonizome dataset LINCS L1000 CMAP Signatures of Differentially Expressed Genes for Small Molecules
Set type: small molecule perturbation
Association: gene-small molecule associations by differential expression of gene following small molecule perturbation
Measurement: gene expression by L1000 assay

Increased expression (71):
SORBS2 CCL20 EGF CA12 SIK1 FAM13A POPDC3 CA2 SELENBP1 PRAME SELENOP BAG3 HES1 HSPA8 ENPP2 EMX2 CLDN8 P3H2 TFAP2C FASTKD5 RHOBTB3 ZNF331 SLC2A3 ABHD4 1060P11.3
COL3A1 TSC22D3 ALOX5AP BCL6 STK17A APOC1 TMCO1 FTH1 ALCAM RPL38 TACC2 JMJD6 BLVRA KRT13 GDPD5 DNAJA1 GDF15 SERPINH1 CDK19 BCL2A1 BASP1 COL1A2 MLPH HSPA2 KLHDC10
AURKA SRGN COL1A1 GLUL HSPA1A ME1 ATP1B1 RAPGEF2 AQP3 VEGFA SLC7A11 NUPR1 SPARC TMEM45A RNASE1 SLIT2 CBLB MAOA MKNK1 STC1 NEDD4L

Decreased expression (92):
CDC45, RNF128, MCM4, CD24, TGFA, MAB21L2, ASPN, ALDH1A3, SRSF6, TUBB6, ITGA6, LGALS3, PRDX4, CAV1, NEAT1, ID1, PRSS2, ITGB4, RBM34, FAS, CCND2, HERPUD1, SERPINE1, PDGFD, SLC39A4,
EPCAM, CAB39, MAPK13, PLAU, VCAN, MBNL2, ECM1, ZFPM2, INHBA, OLFM4, CXCL12, SERPINA1, PLEC, H1-0, PAM, DNM1L, F3, FABP5, SERPINB5, ELN, ABLIM1, SOBP, MN1, CEP170, THBS1,
PSMG1, LTBP1, CRIP2, POSTN, SCG5, MYOF, MDK, SORL1, ANXA3, DKK3, NFIB, CCN1, EREG, PXMP2, SLC35F2, ANXA1, CD44, GMDS, OAT, CRISP3, AMDHD2, MMP11, TFPI2, MCL1, SYNGR3,
LAMC2, JPT1, COL10A1, CARD10, IL17RB, PNP, PHLDA1, AREG, BST2, MYBL1, EBP, CDK4, CEACAM6, ID3, IGF1R, TPM1, RBP1

Set: BRD-A39996500_radicicol_BT20_24_h_0.12_um
